Organism: Mus musculus
Source: Enrichr library RNAseq Automatic GEO Signatures Mouse
Set type: genes differentially expressed between conditions of a GEO RNA-seq study

Up-regulated or higher (250):
2700099C18Rik, 4930486L24Rik, 6430571L13Rik, Abcb1a, Abcb1b, Abcb9, Acod1, Acsbg1, Acvr2a, Adam8, Adam9, Adap1, Adgrg3, Ahr, AIM1, Aldh7a1, Amph, Amz2, Aopep, Aplp2, Apol9b, Arrdc3, Arsb, Atp8b4, B3galt5,
Baiap2, Bcl2a1d, Bcl2l1, Bcl2l11, C1qtnf12, Calca, Carhsp1, Cass4, Ccl4, Ccr5, Ccr8, Ccrl2, Cd44, Cd80, Cdh1, Cdkn1a, Cish, Cobll1, Coro2a, Crem, Crmp1, Csf1, Ctla2a, Ctla2b, Ctnna1,
Ctnnbip1, Ctsl, Cxadr, Cyp51, D16Ertd472e, Dapk2, Dennd4a, Dennd5a, Dgat1, Dipk2a, Dnajb6, Eef2k, Ehd1, Ehd4, Ell2, Eprs1, Errfi1, F2r, Fabp5, Fam110a, Fam20a, Fbxo34, Fgl2, Fhl2, Fibcd1,
Frmd4b, Gabarapl1, Gabpb1, Galnt3, Garin1a, Gcnt1, Gcnt2, Rgs16, Gdpd5, Gldc, Gm45140, Gmpr2, Gng2, Gng4, Gpr160, Grb7, Grina, Gzmb, Gzmf, Havcr2, Hemk1, Hif1a, Hilpda, Hip1, Hmces,
Cpd, Hspa13, Hspb1, Icam1, Ier5l, Ifnar1, Il12rb2, Il21r, Il2ra, Il2rb, Impa2, Impdh1, Inpp5d, Irak2, Isca1, Isy1, Itga1, Itgav, Itgb5, Itk, Itsn1, Jdp2, Kcnk5, Kif11, Kif23,
Klrc1, Krt83, L1cam, Lamc1, Ldlrad4, Lgals7, Lilrb4a, Lilrb4b, Lin54, Litaf, Lmna, Lrrc8d, Ly6g5b, Lztfl1, Map1lc3a, Map9, Mapkapk2, Mapkapk3, Mdfic, Mfsd6, Mxd1, Mxi1, Myo6, Nabp1, Ncmap,
Ndrg1, Nedd4, Nek6, Neurl3, Nol10, Nr3c1, Nt5e, Ogfod2, Optn, Osbpl3, Osgin1, Padi2, Pdcd1lg2, Pde4a, Perp, Pik3ap1, Plac8, Pmepa1, Ppfibp1, Ppp1cc, Ppp1ccb, Ppp1r3b, Ppp2r2c, Ppp3ca, Prdm1,
Prph, Ptger4, Ptpn22, Ptprj, Pvrig, Pwwp2b, Pygl, Qpct, Rab8b, Rai14, Ralgds, Rbbp8, Rbm47, Rbpj, Rell1, Rgcc, Rhoq, Rnf149, Rora, Samsn1, Selenom, Selenon, Sema4a, Sema6d, Septin11,
Sesn2, Sh2d2a, Simc1, Slamf1, Slc16a3, Slc16a6, Slc1a4, Slc27a1, Slc35d1, Slc37a2, Slc37a3, Slc41a2, Smim3, Smox, Snx9, Socs1, Socs2, Spns2, Spry1, Spsb1, Srxn1, Styk1, Sult2b1, Sv2c, Sytl2,
Sytl3, Tcim, Tex2, Tinf2, Tjp1, Tmbim1, Tnfrsf1b, Tnfrsf4, Tnfrsf9, Tnfsf10, Tnfsf11, Trgv7, Trim29, Trim36, Trim46, Ttc39c, Tubb2a, Uhrf2, Vav3, Vdr, Vegfa, Xcl1, Xcr1, Ybx3, Zeb2

Down-regulated or lower (249):
Cd22, Gpatch4, Cd55, Izumo1r, Slc28a2b, Pik3ip1, Afp, Fntb, Pou2af1, Acp5, Gm5511, Bid, Trib2, Shld1, St6gal1, Il9r, Ccr7, Btbd6, Tlr1, Lypd6b, Baiap3, Il6ra, Nudt6, Ado, Ddr1,
H2-T24, Adk, Thada, Pdlim4, BC106179, Ces2d-ps, Fam98c, Sh2d3c, Tbl1x, H2-Ob, Ankmy2, Glis3, Bambi-ps1, Tmem268, Ggact, Slc43a1, Idh2, Mtmr4, Trim5, Ipcef1, Rmnd1, Il6st, Msrb2, Rab3ip, Cyria,
Gpr146, Nav2, Degs2, Dennd2d, Tlr12, Fcrl1, Stk38, Sidt1, Sh2d1a, Btnl7-ps, Ggt5, Sell, Pacsin1, Apex1, Polr3e, Sh3kbp1, Phf23, Ppp1r18, Dapl1, Acyp1, Usp33, Scd2, Tespa1, Nsg2, Clec2i,
Raver2, Arhgap5, Ccm2, Rnf144a, Mettl8, Gmfg, Pdlim1, Sbk1, Sh2b3, Cacna2d4, Hspbap1, Slc16a5, Sp110, Inpp5f, Rpa1, Dap3, Btla, Gm8369, Pdk1, Gpr15, Chmp1b2, Mettl27, Rflnb, Add3, Arhgef4,
Rcsd1, Trim8, Ganc, Grsf1, Wdr46, Tha1, Bzw2, Gramd4, Slamf6, Rtn4rl1, Klf2, Hmgn1, Tfam, Cd7, Fam53a, Asrgl1, Cmah, Zfp169, Lef1, S1pr1, Nme4, Asap1, Lipa, Tfcp2, Kctd2,
Chil5, St8sia6, Arhgef3, Apobec2, Aff3, Ube2r2, Limd2, Daxx, Traf5, G430095P16Rik, Prkcq, Traf3ip2, Rasa3, P2rx7, Arhgef18, Agpat3, Ripor2, Ccdc69, Snn, Rom1, Usp3, Rcbtb1, Thumpd2, Tcf7, Lrrc24,
Pard6g, Gimap7, Tia1, Cdc25b, Rgs14, Abcc4, Ntrk3, Rpl35rt, Gm11346, Klhdc1, Ifit2, Ppp1r14b, Nedd4l, Tlr6, Prkd2, Ccdc91, Cd5, Ampd3, Gvin3, Chst10, Cpm, Art2b, Phf11c, Gcat, Cnr2,
B3gnt5, Cep68, Ldlrap1, Spice1, Bmyc, Hectd2, Tnfrsf25, Plekha1, H2-Q2, Dgka, Nbn, Cfap97, Zfp365, Scml4, Tspan32, Echdc1, Tnfrsf22, Tmtc4, Stambpl1, Thtpa, Fbxo17, Arl5c, Lancl3, Ehd3, Slc4a10,
Mgst2, Cand2, Gm17764, Chst15, Pde2a, Trat1, Kat14, Mlh3, Trim12a, Nlrp1b, Synpo, Ephx1, Dnaaf5, Ces2c, Il1rl2, Tnfrsf26, Fgf13, Mapk11, Tox, 1700025G04Rik, Txk, Cxcr5, Smad5, AB124611, Oas3,
Bdh1, Cers6, Sh3bp5, Ccar2, Traf3ip3, Tox2, Ift80, Tdrp, Tmem71, Ighm, Mettl9, Wdr12, Utrn, Rassf2, Psen2, Klf3, Evl, Usp28, Slc17a9, Klhl5, Dtx1, Det1, Espn, Slfn1

Gene set: Influenza-Specific Cd4 Tissue-Resident Memory GSE137386 1
Study: GSE137386
